Organism: Homo sapiens
Source: Enrichr library LINCS L1000 Chem Pert
Set type: genes differentially expressed after treatment with a drug or compound
Resource: https://clue.io/

Up-regulated or higher (63):
- ABCC4 (ATP binding cassette subfamily C member 4 (PEL blood group))
- AKAP8L (A-kinase anchoring protein 8 like)
- AMACR (alpha-methylacyl-CoA racemase)
- ATP9A (ATPase phospholipid transporting 9A)
- BASP1 (brain abundant membrane attached signal protein 1)
- BIK (BCL2 interacting killer)
- BNIP3L (BCL2 interacting protein 3 like)
- CD9 (CD9 molecule)
- CEACAM6 (CEA cell adhesion molecule 6)
- COBL (cordon-bleu WH2 repeat protein)
- CP (ceruloplasmin)
- CPD (carboxypeptidase D)
- CST3 (cystatin C)
- CTDSP2 (CTD small phosphatase 2)
- DBT (dihydrolipoamide branched chain transacylase E2)
- DUSP4 (dual specificity phosphatase 4)
- EFNB2 (ephrin B2)
- EGFR (epidermal growth factor receptor)
- ERBB3 (erb-b2 receptor tyrosine kinase 3)
- FOLH1 (folate hydrolase 1)
- FOXO4 (forkhead box O4)
- GABARAPL1 (GABA type A receptor associated protein like 1)
- GLUL (glutamate-ammonia ligase)
- GOLGA8A (golgin A8 family member A)
- GOLGA8B (golgin A8 family member B)
- H2BC5 (H2B clustered histone 5)
- IDS (iduronate 2-sulfatase)
- IFITM1 (interferon induced transmembrane protein 1)
- IGF1R (insulin like growth factor 1 receptor)
- IGFBP3 (insulin like growth factor binding protein 3)
- IRS1 (insulin receptor substrate 1)
- KCNMA1 (potassium calcium-activated channel subfamily M alpha 1)
- KRT6B (keratin 6B)
- LGALS8 (galectin 8)
- LOC100272216
- LRRFIP1 (LRR binding FLII interacting protein 1)
- MAFF (MAF bZIP transcription factor F)
- MAP7 (microtubule associated protein 7)
- MMP7 (matrix metallopeptidase 7)
- MTSS1 (MTSS I-BAR domain containing 1)
- NOP53 (NOP53 ribosome biogenesis factor)
- NPIPA1 (nuclear pore complex interacting protein family member A1)
- NTS (neurotensin)
- PAPSS1 (3'-phosphoadenosine 5'-phosphosulfate synthase 1)
- PLPP1 (phospholipid phosphatase 1)
- PROM1 (prominin 1)
- PTN (pleiotrophin)
- PXDN (peroxidasin)
- RARRES1 (retinoic acid receptor responder 1)
- RETREG1 (reticulophagy regulator 1)
- SELENOP (selenoprotein P)
- SGCB (sarcoglycan beta)
- SH3BGRL (SH3 domain binding glutamate rich protein like)
- SLC26A2 (solute carrier family 26 member 2)
- SPAG4 (sperm associated antigen 4)
- SPATA20 (spermatogenesis associated 20)
- TARBP1 (tRNA guanosine 2 -O-methyltransferase TARBP1)
- TM4SF1 (transmembrane 4 L six family member 1)
- TPP1 (tripeptidyl peptidase 1)
- WSB1 (WD repeat and SOCS box containing 1)
- ZMIZ1 (zinc finger MIZ-type containing 1)
- ZNF451 (zinc finger protein 451)
- ZNF91 (zinc finger protein 91)

Down-regulated or lower (133):
AURKB, PIMREG, LRRN3, BTG3, PBK, H2AX, CCNB2, NDC80, ZWINT, CCL19, GTSE1, TFAP2A, POLR3K, VRK1, TOP2A, ASF1B, STMN2, KPNA2, EFEMP1, POLE3, GPM6B, MCM4, EPB41L3, OIP5, MTHFD2,
CENPM, BIRC5, TRMT5, SPAG5, PNP, CENPU, RNASEH2A, RRM2, CHEK2, NUSAP1, NDNF, CDCA8, HJURP, AURKA, FANCI, CCNB1, HMGB2, NCAPG, MAD2L1, CENPA, TUBG1, SHCBP1, MYBL2, CXCL9, CEP55,
NCAPG2, MCM7, STMN1, BUB1, ATAD2, PCLAF, SMC4, DBF4, CCNE2, THBS1, LSM4, FEN1, RFC2, RFC4, EBP, PTTG1, CDC6, H2AZ1, CCNA2, FOXM1, DEPDC1, CDK1, POLA2, TK1, UBE2S,
RHOBTB3, DDIT4, LAMP5, CENPF, CDC42, YKT6, MCM10, CDC25A, MCM5, CDKN3, TRIP13, CKS1B, RRM1, RFC3, MCM3, ASPM, ZWILCH, BRCA1, EZH2, CDC20, TFRC, NCAPH, SUV39H1, LAGE3, PLK1,
CDC25B, HMMR, CDCA3, GINS1, TACC3, DLGAP5, BUB1B, SNRNP25, CKS2, MCM6, TPX2, UBE2C, GMNN, DNMT1, TYMS, TMPO, IGKC, RACGAP1, GINS2, LIG1, ECT2, CKAP2, TIMELESS, ASS1, PRC1,
ELOVL6, KIF4A, LMNB1, MKI67, NEK2, DTL, CDK2, PARP2

Gene set: LJP006 LNCAP 24H-ZSTK-474-3.33
